Organism: Homo sapiens
Source: Enrichr library RNAseq Automatic GEO Signatures Human
Set type: genes differentially expressed between conditions of a GEO RNA-seq study

Up-regulated or higher (250):
RASL10B, TNS2, IER5L, LARP6, SESN2, GPANK1, NIT1, SLC6A12, ZNF385A, ANKUB1, PEX6, TSPAN3, HLA-B, CTSL, PPP1R15A, FRG2, GM2A, FTL, SNHG33, IFRD1, FUT3, RP11-96C23.11, DDIT3, MDGA1, NUPR1,
BMF, P4HA3, TOM1L2, EPAS1, ARSA, PLEKHA4, F11R, HDAC5, ACSS2, NPC2, RAB15, GEM, ABCA4, RDH8, OSGIN1, SLC2A10, TUBA4A, YPEL3, SLAMF7, SPP1, NEK9, NAT16, PLEKHO1, BFSP1, NFKBIE,
LINC03040, CLU, PSMC3IP, CPVL, HRK, CD82, ATP6V1F, APOBEC3B, TP53INP2, MXD4, SLC37A2, CDT1, TNFRSF12A, DOK4, CCDC102A, HLA-E, PARP9, SNPH, DCBLD2, A2M, EEIG1, HMOX1, TES, PLIN2, PI4K2A,
PLB1, GBA1, SERPINA1, PLD3, HELZ2, OGDHL, SCAMP4, FRMD8, AZIN2, KRT23, CSRNP1, KLC3, P2RX4, MR1, IL11, LRRC8A, HBEGF, RLBP1, ARHGEF2, ZER1, DUSP5, CHPF, ZNF48, MGST3, MTRNR2L8,
TPT1, TGM2, MTRNR2L12, ECM1, CPXM1, CEACAM1, FUCA1, PPY, CDKN2B, SERPINI1, ZSWIM4, RP11-452N17.1, PLEKHO2, PEA15, CNTFR, ZFP36, PLPP3, MFGE8, PIWIL2, ABHD4, COL6A2, VASN, NPC1, SPRR2D, PINK1,
DYDC2, VCY, S1PR3, CDKN1A, NATD1, RBKS, IFIT3, DEDD2, NR1H3, BAIAP2, TM7SF2, ZNF629, WHRN, H2AC6, ACAD10, SLC22A17, TST, ITGA3, DTX3L, GDF15, SERPINB8, EGFL7, SDSL, FCRLA, PAEP,
ABHD8, CD68, ERFE, USP11, ADGRF5, WDR45, RP4-539M6.19, APOC1, STRIP2, JUND, SPATS1, EHD2, GRN, TENT5C, SERTAD1, APOE, MAGEA10, FCGRT, TBC1D2, GADD45A, ACO2, PCK2, TMEM86A, POLR3GL, PADI3,
RTKN, PGAP6, PANX2, NOX5, SEMA3F, PRNP, ATP10D, FOSL1, UBC, EIF4EP2, VGF, CST2, ARC, BRPF3, APOD, PHGDH, PTGDS, S100A16, SQSTM1, FAT2, NMNAT1, QPRT, EPHA2, JDP2, MAP7D2,
PWWP3B, ANKRD13C-DT, ZNF503, RIMS4, GADD45B, CRTAC1, TRIB3, ITGAX, SERPINE2, MYEOV, RP11-444E17.6, MIB2, TRAK2, TCN1, KLHDC8B, IFI6, PYGB, C11orf96, TP53, LCP1, KIF3C, TIMP1, CTSD, SEZ6L2, INPP1,
PSAP, STOX1, BICDL1, ACADVL, TMEM101, JUP, TMSB4X, ZFYVE1, TMEM54, FBLN1, EGF, RELB, ISG20, DNAJB1, VCY1B, NEU1, ZNF581, SELENOP, GPNMB, DYRK3, TUFT1, ADGRE5, JUNB, RP11-123K3.4, SMIM1

Down-regulated or lower (250):
ABCC4, ABCE1, AC009950.1, ACBD5, ACTB, ADAM9, ANAPC1, ANK3, ANKRD36, ANKRD36C, ANP32A, ANP32E, ARHGEF39, ASCC3, ASPM, ATRX, ATXN3, AURKA, BBS9, BIRC6, BUB1, BUB1B, C1QBP, CAMKK1, CCNB1,
CCT5, CD2AP, CDC20, CDK6, CENPE, CENPF, CFAP97, CH17-264B6.3, CHD7, CHML, CLCN5, COL5A1, COMMD10, COPG2, COQ3, CSDE1, CTNNB1, DARS2, DAZAP1, DDAH1, DDX21, DDX46, DEPDC1, DHODH, DHX15,
DIP2B, DIP2C, DLAT, DLEU1, DNAAF5, DYNC2H1, EBF3, ECT2, EEF2K, EIF4A2, EIF4E, EIF5A, ELOVL6, FAHD2B, FAM156A, FAT4, FER, FMN1, FMNL2, FOCAD, FRG2DP, FUS, GABBR1, GABRP, GK5,
GOLGA7B, GOLGA8B, GPAM, GPM6A, GPR158, GRAMD4, HHLA1, HMGB3, HMMR, HNRNPA2B1, HNRNPA3, HNRNPD, HNRNPDL, HNRNPH1, HPDL, HSP90AB1, HSP90B1, IARS2, IGF2BP3, INPP4B, IPO11, IPO4, IPO5, JRK, KIF14,
KIF20A, KIF5B, KPNA2, KPNA3, LDHA, LDHAP4, LDLRAD3, LGALS1, LGALS8, LIG3, LONRF2, LPCAT1, LPP, LRRK1, LTV1, MAGEA4, MAP2K6, MDN1, MEMO1, MFN1, MRPL3, MSH5-SAPCD1, MSI2, MTDH, MTHFD1L,
MTMR4, MYC, MYCBP2, MYO5A, NAA15, NARS2, NAV2, NCAPD2, NCKAP5, NF1, NFIB, NLN, NME1, NME1-NME2, NPIPB3, NPIPB4, NPIPB5, NPM1, NUDT3, NUF2, NUS1, OPA1, OR2H2, PAICS, PDS5B,
PGAM1, PIF1, PLCB1, PLK1, PNPT1, POLR3G, PPA1, PRDX4, PRELID2, PRKD3, PRKDC, PRKX, PRORP, PRP4K, PRR11, PTK2, PTMA, PTPN11, PTPN14, PUS7L, QTMAN, RAB4B-EGLN2, RABGGTB, RAN, RBM26,
RBM3, RIF1, RIMKLB, RNF145, RNF207, RORB, RP11-1084J3.1, RP11-12A20.6, RP11-726G1.1, RPS6KA3, RUMY1, RUMY2, RUMY3, RUMY4, SCGB3A2, SEMA4C, SERBP1, SFPQ, SFXN1, SHLD2, SHPRH, SKIL, SLC24A4, SLC24A5, SLC25A13,
SLC27A3, SLC39A10, SLC45A2, SLC4A7, SMS, SNCA, SNRPA1, SRM, SRSF1, SSRP1, STAG1, STOX2, STXBP5, SUN2, SYNCRIP, TANGO6, TAOK1, TCERG1, TFAP2A, TFRC, TMEM120B, TMEM168, TOP2A, TOP2B, TPCN2,
TPX2, TRDMT1, TTC27, TUBB3, TXNDC5, TYRP1, U2SURP, UNG, USP24, UTP20, UVSSA, VARS1, VDAC1, VPS13A, VPS36, WASH5P, WDR35, XRCC5, YWHAZ, ZC3H13, ZNF37A, ZNF518B, ZNF891, ZNG1C, ZNG1E

Gene set: Ahr Directs Braf Metastastic GSE104869 3
Study: GSE104869
